Organism: Homo sapiens
Source: Harmonizome dataset LINCS L1000 CMAP Chemical Perturbation Consensus Signatures
Set type: small molecule perturbation
Association: gene-small molecule associations by differential expression of gene following small molecule perturbation
Measurement: gene expression by L1000 assay

Increased expression (193):
COL1A1, SSPN, NPAS3, ZNF107, LBH, CAMK2N1, CCL2, NEIL1, WEE1, PHKA1, GREM1, RASA2, ITPR1, BZW1, SDCBP, PGK1, PDHA1, ABCB7, LRP5L, ATRX, MAGI2, SH3BGRL, TSPO, CABIN1, DUSP4,
HIVEP2, YWHAZ, DDX3X, GOLGA2P5, ZMYND11, COL6A1, AKAP1, IKBKE, PSD3, C1QA, FGFR1, COL1A2, MED14, CSNK1D, FBXW4P1, PHLPP2, AK4, BMP1, PAXBP1, ELK4, SELENOP, COL6A3, DPY19L2P2, FOXD1, ADORA3,
ZNF195, C1QB, CIB1, OXSR1, YWHAQ, BAZ1A, HSBP1, BMPR1A, RO60, FGFR2, SH2D1A, FZD3, SNTB2, PIM1, MIR9-1HG, SLC16A10, NAE1, ZNF180, PIN4, ATP1B2, AP5M1, LIMS1, APOE, MMP11, ZNF443,
CREBZF, ALDH5A1, IKZF2, PDE3B, RGS16, ZNF43, KANK2, SCAMP1, NONO, CSGALNACT1, COL3A1, LOC155060, ARID5A, RUFY3, HSD17B2, SCD5, MXRA8, SOCS1, JAG1, MEP1B, VIM, CCNT2, TRIM9, SLCO2B1, APPL1,
LYPLA1, ARL6IP5, DLG5, KBTBD11, KRT20, NR2E1, ZNF12, SUMO4, NDP, SDC2, CRIP1, CASD1, ENC1, ADGRL3, PLP2, TM4SF1, BICD1, MAB21L1, BCL3, IER3, MOB4, ZNF273, ANKRD49, LDLRAD4, SAV1,
GJA1, LGALS3, HTR1E, MXRA5, LUM, EGLN3, SS18L2, DCAF13, CCL8, PUM2, GGA3, DNMT1, GALNT7, RALGDS, PPP1R9A, PGRMC1, MYH10, ANKH, ACAP1, IGBP1, CD28, MGST3, CCNA2, ACVR2B-AS1, CCN2,
MAP3K6, ANGPTL4, ZBTB1, GFPT2, MED23, TCEAL1, MSH6, RBM41, EZR, SOX9, TRAF5, BCR, ACSF2, CTSB, NUP153, GPR85, UBIAD1, KLHDC8A, SCIN, SEC14L2, CD9, PDP1, MTARC2, MCM6, SLC22A5,
TMEM185B, MMP2, ABCA1, CCL13, IQGAP2, CD59, SF3B1, ANO1, DIP2C, FMR1, ACTA2, DDX5, LTBP2, MPC2, CRYBG2, TMEM43, DRC4, ETV5

Decreased expression (253):
FEZ1, FUT1, PSAT1, SHMT2, YARS1, WARS1, SLC3A2, ASCC3, ATP2C1, PARK7, PCK2, XPOT, AARS1, ADGRE3, GARS1, DOLPP1, ULBP1, MMP17, EIF4EBP1, TACO1, LST1, SIL1, SAMHD1, CBS, ATG3,
SPANXD, MIIP, ST7L, IL37, CALY, HAX1, HYOU1, DDIT4, FKBP11, ASNS, MARS1, SLC1A5, SARS1, SPCS3, TBL2, MXD1, DEFB4A, PDIA3, HTT, TPD52L2, LILRA3, MYCL, C10orf95, MANF, ATG13,
CX3CR1, APTX, MRPS31, GDF2, SELP, STYXL1, CACNA2D3, CD1D, CBFA2T3, METTL22, FCN1, RAP1B, SLC6A9, ALOXE3, IL1B, FGF21, SLC6A13, ZFAND1, MAST1, OXCT2, ENOSF1, GOT1, NFKBIL1, DDX50, CARS1,
BORA, RWDD2B, SSNA1, SRPRA, SPATS2, LCN1, ABHD8, EPHA7, PAPSS2, RYR1, SLAMF7, GAMT, PPBP, PF4, U2AF1, ANKRD2, UBE4B, EMX1, VRK3, ATP8A2, LILRA1, DXO, TMEM39A, EIF1, MYG1,
DTYMK, NRGN, PRRG3, TOP3A, PHGDH, SDF2L1, HSPA1L, CACFD1, GFRA3, TNP1, LARS1, BTN2A3P, BUD23, HHIPL2, EXOSC5, GP1BA, ACTN3, PSPH, F11R, KCNG2, GMPPA, NAA16, ZFR2, MYOZ1, BTF3P11,
HOXA3, ACTL7B, TUBB1, MMP10, MATN3, P3H1, ALG5, SLC33A1, GPR176, FKBP2, RXRA, LGALS2, TNNT3, EPHX3, RAD17, USP32, CELP, ADAMTS8, DECR2, TAL1, MPIG6B, BRSK2, CD19, DPM2, ADAMTS13,
PRKCG, CALCR, ISOC2, NUP88, SNCA, SMPX, WDR41, SPR, HEYL, SLC22A17, LILRB3, KCNK15, ACRV1, CHAC1, REXO5, TBC1D17, GJD2, DMAC2, MMP1, LILRA4, KCNS1, POLR3C, NUCB2, ZBTB5, AVEN,
STIP1, SYNPO2L, THAP3, PPID, CHRNA10, KRT9, IL24, ZFYVE9, FNDC8, ITGA2B, SNU13, IL33R, LY6G6D, COX15, KCNMB2, BABAM1, OCRL, IARS1, CSF3, COTL1, DNASE2, CDKL2, GALR2, RDH8, SKIC2,
CASS4, FCER1A, PYCR1, AP2S1, BRAP, TNNC2, IFI6, PRSS23, UROS, ACTL7A, SNRNP40, ZBTB7C, MMRN1, LIM2, NHLH1, SLCO4C1, TXNDC15, BCKDHA, SNRPA, DRICH1, GTPBP2, PCYT1A, PDE7B, TFPT, TNFRSF17,
CELA2B, KLRF1, MADCAM1, RAB32, LHX3, SSR3, MYL11, UTS2, BAG3, GNRHR, CNTN2, BOK, ACTA1, XRCC3, ARMH3, AGPAT4, CKM, B9D1, BSCL2, ST7, HSPBAP1, SUPT20H, NUDCD3, NECAB2, INPP5B,
PRKAG1, OR1A2, GDF5

Set: BRD-K63758740
